# LJP009 A375 24H-RAF 265-0.37

Organism: Homo sapiens
Source: Enrichr library LINCS L1000 Chem Pert
Set type: genes differentially expressed after treatment with a drug or compound
Resource: https://clue.io/

Up-regulated or higher (38):
ARHGEF2 ARMCX2 ASNS ATF4 ATF6 CBS CCPG1 CHIC2 COL14A1 CXCL13 DDIT4 ELN FBLN1 HLA-DQA1 HMOX1 IGHD IGHM IGKV1-5 IGKV4-1 IGLJ3 IGLV2-23 KLF6 LY96 MTHFD2 NUPR1
OPHN1 PCK2 PHGDH PIP PLAAT4 PSAT1 PYCR1 SELENOP SH3YL1 SLC7A11 STC2 TCEA1 YME1L1

Down-regulated or lower (27):
ENPP2, IER3, HOXB7, PUF60, PPP1R13B, TMX4, PRKCA, CSRP2, HSP90AA1, TUBA4A, MAP4K4, TFF1, S100A2, CXCL1, IGF1R, LAMC1, NR2F2, TGFBI, HSPH1, KIF20A, ENC1, BNIP3, LAMB1, EGR3, HES1,
AQP3, EXOSC4
